Organism: Homo sapiens
Source: Enrichr library LINCS L1000 Chem Pert Consensus Sigs
Set type: genes differentially expressed after treatment with a drug or compound
Resource: https://maayanlab.cloud/sigcom-lincs/#/Download

Up-regulated or higher (249):
ABHD2 ADAMTS1 ADH1B ADIPOQ ADNP ADRB2 AKAP7 AKR1B1 ALDH1A1 ALDH3A2 ALOX15B ANKRD12 ANPEP API5 AQP3 ASCL1 BBX BEX1 BHLHE41 BPGM BPIFA1 C2CD5 CA12 CAPG CARD8
CCDC92 CCL2 CCN3 CD52 CD55 CD81 CD9 CENPE CFD CHI3L1 CKS2 CLEC3B CLGN CLIC5 CLU CMAS COLEC12 CPB1 CPM CPNE3 CREB1 CRY1 CSTA CTBP2 CTNNAL1
CTSS CUL2 CXCL14 CYBA CYP1B1 DCAF6 DEGS1 DHCR24 DHRS2 DNAJC16 DUSP11 DYRK3 ECHDC3 ECT2 EFEMP1 EGLN1 EMP1 EMP3 EPN2 ESR1 ETNK1 EXOSC4 F5 FABP4 FABP5
FAM107A FAR2 FBXL14 FEM1B FIS1 FJX1 FOXD1 FSD1 FXYD3 FZD10 GAS1 GBE1 GCLM GFOD1 GLA GLRX GNG11 GNG12 GRB14 GTPBP8 HACD3 HIP1 HMOX1 HOXA10 HOXB2
HSPA14 HSPBAP1 ID1 ID2 IDH1 IL7R ING3 INSIG1 IPO13 KAZN KCNE4 KLC2 KMT5B KRAS KRR1 LEF1 LRIG1 LXN LYZ MANSC1 MAT2A MBP MCOLN1 ME1 MECOM
MED13 MEIS1 MPC2 MPZL1 MSLN MSMB MTERF3 MTF2 MUC4 NAE1 NAPA NCOA6 NFKBIA NNMT NOTCH2 NR2F2 NUDT11 NUDT9 NVL OPN3 OPTN OSBPL11 P2RX5 PACSIN3 PBX3
PDCD4 PDGFRL PEG10 PERP PGC PGGHG PIP PKIA PLD3 PLTP PNPLA6 PPP1R1A PTPRN2 PTS PYROXD1 R3HDM4 RAB3B RABGGTB RAP1GAP RARRES1 RBP1 RBP4 RECQL RELB RERE
RESF1 RETREG1 RNASE1 RPAP3 S100A11 SCARB1 SCGB1A1 SECTM1 SELENOW SERPINB7 SERPINE2 SFRP1 SFTPB SGCB SLC19A2 SLC25A37 SLC26A2 SLC35D1 SLC38A6 SLC44A4 SLC7A8 SLPI SMS SNCA SOAT1
SPRY1 SQLE SRPK2 STAT6 STEAP1 STK25 STX1A STX3 STX4 STXBP3 SYBU TACC2 TBC1D2 TCF12 TCF4 TEX10 TGFBR3 TGIF1 TICAM1 TLE5 TLK2 TMEM100 TMEM70 TNFAIP8 TNFRSF25
TNPO2 TOB1 TPPP3 TSC22D1 TSPAN1 TSPAN5 TSPAN8 TSPO TXLNA UAP1 UFM1 UGDH USP6NL VLDLR WFDC2 WT1 WWP1 ZBTB18 ZC2HC1A ZMIZ1 ZNF264 ZNF331 ZNF576 ZWILCH

Down-regulated or lower (242):
A2M, ABCC3, ACOX2, ACTA2, ACTC1, ACTG2, ADGRE5, ADI1, AGR2, AK4, ALCAM, ALDH1B1, ALDH5A1, ALDH6A1, ALDH7A1, ALOX5, ANOS1, ANXA3, ANXA6, APOBEC3B, ARNT2, ASS1, ATP11B, AURKA, AUTS2,
BAALC, BPHL, C2CD2, CA2, CADM1, CADPS2, CAP1, CAST, CCNA1, CCNB1IP1, CD200, CD34, CD40, CDC20, CDK14, CEMIP, CHAC1, CHMP4A, CHST15, CLDN10, CLIC4, CLTB, CNN1, COL4A6, COL6A1,
COL9A2, CORO1A, CPE, CRYBG1, CSRP1, CST1, CST4, CX3CR1, CXCL10, CXCL8, CXCL9, DAAM1, DDIT4, DIP2C, DKK1, DLST, DMD, DNAJC15, DST, DSTN, DUSP22, DUSP5, EAPP, ECM1, EDN1,
EDNRB, EFHD1, EGLN3, EIF4EBP1, EMD, ENPP2, EPS8, EZR, FERMT2, FLNA, FRY, FSCN1, GALC, GDPD5, GLO1, GNAI1, GOT1, GPC4, GPER1, GPM6A, GRAMD2B, GRB7, GSTT1, GSTZ1, HEPH,
HEY1, HIRA, HLA-DPA1, HMMR, HNMT, HSD17B8, HSPB8, HSPG2, HTRA1, ID3, IFI44L, IFI6, IGSF3, INHBB, ISG15, ITGB4, JAK1, JCHAIN, KCNMB1, KCNN4, KIF20A, KRT18, KRT8, LAGE3, LAP3,
LCP1, LGALS1, LIMCH1, LMO4, LPP, MAL, MAOB, MARCKS, MARCKSL1, MMP11, MMP12, MPC1, MSRB2, MX1, NEBL, NEDD9, NID1, NLRP2, NMU, NPR3, NQO2, NUSAP1, OLFM4, OSBPL2, PADI2,
PALLD, PCP4, PDGFD, PDIA3, PDLIM3, PEA15, PI3, PLAAT3, PLAT, PLEK, PLIN2, PLPP1, PMEPA1, PMM2, POSTN, POU2AF1, PPDPF, PRPF4, PRPF6, PSAT1, PSMB8, PTPRK, PTTG1IP, PXDN, PXMP2,
QPRT, RAB32, RAD23B, RBKS, RCBTB2, RNASET2, RNF167, RPS6KA2, RTN2, RUNX3, S100A10, S100A7, SCGB1D2, SCGB2A2, SDC1, SEC63, SERPINB9, SERPINH1, SKAP2, SLAMF7, SLC12A2, SLC1A4, SLC2A1, SLC2A10, SLC4A4,
SLC6A14, SLC7A5, SMARCD2, SORL1, SOX9, SPARCL1, SPATS2L, SRGN, STYXL1, SURF1, TAC1, TARP, TCEA1, TCTN1, TFPI, TGFBI, THBS2, TIMP3, TKT, TMEM47, TNFRSF17, TNIK, TNS3, TPBG, TRAF5,
TRIB3, TSPAN7, TUBB2A, TUBB2B, TUFT1, TUG1, U2AF1, UBE2J1, UPP1, USP16, VAMP7, VEGFA, WFDC1, WFS1, XBP1, YTHDF1, ZIC1

Gene set: Navarixin
